# Aeg-1Fl Aeg-1Dhep Hepatocyte-Specific Aeg-1 GSE85098 1

Organism: Mus musculus
Source: Enrichr library RNAseq Automatic GEO Signatures Mouse
Set type: genes differentially expressed between conditions of a GEO RNA-seq study

Up-regulated or higher (250):
3110070M22Rik, 9030619P08Rik, A330044P14RIK, A430005L14Rik, Aarsd1, Abcb9, Abhd14a, Acacb, Acadl, Acot13, Acot2, Acp3, Adgrg2, Adgrv1, Agpat2, Akap19, Als2cl, Amigo3, Anapc15, Apba2, Apoa5, Asah2, Asb2, Ascc1, Atp7b,
Bag3, Baiap2, Bloc1s5, Bmp7, Brix1, Btbd10, Cactin, Cage1, Caln1, Catsper2, Cc2d1b, Ccl24, Cd59b, Cdc42bpg, Cdca7, Cfap54, Chrna2, Chrnb2, Cib1, Cidec, Cntd1, Cntf, Coq10a, Cphx1, Cpt1b,
Crls1, Crybg2, Ctcfl, Ctf2, Cyb561d2, Cyp2j9, Cyp46a1, Cyp4a12a, Ddit4l, Decr2, Dhrs7, Dhrs7b, Dipk2a, Dlec1, Dock3, Elovl6, Eme2, Eno1, Eno3, Espnl, Fabp1, Fabp2, Fan1, Fasn, Faxdc2,
Fbxw19, Ffar1, Fitm2, Flt3l, Fmo1, Fmo4, G0s2, Galk1, Gatc, Gk, Glul, Glyctk, Gm10443, Gm10447, Gm11955, Gm12250, Gm14434, Gm14681, Gm16867, Gm17952, Gm19587, Gm20605, GM20721, Gm21769, GM21967,
Gm42878, Gm4707, Gm4735, Gm5345, Gm5786, Gm8941, Gm9392, Gnb1l, Gngt1, Gstt1, H2-K2, H2-Q6, H2-Q7, H2-T27, H2bc12, H2bc13, Haus7, Hdc, Hexim1, Hnmt, Hpgd, Hsd17b11, Hspa1b, Ifrd2, Igflr1,
Igtp, Immp2l, Impa2, Inpp5e, Iqcg, Itga5, Kbtbd12, Kctd2, Kdsr, Klk1b4, Large1, Lgals4, Lipg, Lratd2, Lrit1, Lrit2, Ltb4r2, Mdfic2, Me3, Mfsd2a, Mgll, Mlh1, Mme, Mon1a, Mroh2a,
Mrpl18, Mthfs, Nat8f3, Nat8f7, Nceh1, Ndufa7, Ndufaf3, Ndufc2, Ndufs5, Nhlrc1, Nhp2, Nlrp6, Nmt2, Nop10, Nrbf2, Ntpcr, Ntrk1, Ntrk2, Nudcd2, Paqr7, Paqr9, Pdk1, Pfkfb1, Phf19, Pinx1,
Pla2g6, Plcxd1, Plin4, Pls1, Polr1a, Ppm1m, Ppp1r10, Ppp1r1b, Ppp1r3b, Proca1, Prss53, Psmb9, Psme1, Rad54l2, Rbm12b1, Rbmxl1, Rdh9, Rnd2, Robo3, RP23-74O12.8, Rpl29, Rpl30-ps9, Rufy4, Samm50, Sec31b,
Serhl, Shmt1, Siah2, Slc10a1, Slc16a7, Slc18a2, Slc22a27, Slc25a10, Slc25a20, Slc25a5, Slc28a1, Slc44a3, Slc6a4, Slco1a6, Smim11, Stk38l, Sult1c2, Tax1bp3, Tcim, Ten1, Terf2ip, Tesk1, Tgfbr2, Thg1l, Timd2,
Tlr12, Tmem135, Tmem252, Tmem97, Tmie, Tnfrsf19, Tor1b, Tpmt, Trim7, Trmt61a, Tspo, Txnl4a, Tyw5, Ugt1a5, Unc119, Uqcr10, Vac14, Vnn3, Wdfy1, Wdr82, Wfdc2, Xntrpc, Ywhag, Zfp317, Zrsr2-ps1

Down-regulated or lower (250):
1810049J17Rik, 6430548M08Rik, AC149090.1, Ace, Ackr5, Acmsd, Adgrf5, Ankrd61, Aox3, Ap3b1, Apol7b, Arap1, Arhgap12, Arl13b, Arl15, Atp11a, Atp2b4, Atp8b1, B3gnt3, Bbx, Bckdhb, Bhlhe41, Bmf, Bmp6, Btbd7,
Btbd8, Btg2, Cav2, Cavin1, Cbx2, Ccl21a, CCL21C, Cd207, Cd93, Cdh5, Cecr2, Cenph, CH25-588N10.2, Chid1, Chst12, Clec1b, Col6a5, Col7a1, Coro1c, Crlf2, Crtap, Csrp1, Ctdspl, Cxcl1, Cxcl16,
Cybb, Cyth3, Dcbld2, Dennd3, Dpt, Dpy19l3, Dusp7, Egr1, Enho, Ephb4, Esco2, Erf, Etl4, Etv5, Eya4, Fam110b, Fermt3, Fes, Fgfr2, Filip1, Flna, Flt1, Flt4, Fndc3b, Fnip1,
Foxp1, Fyn, Fzd5, Gabrb3, Galnt10, Galnt18, Gm10709, Gm10778, Gm11868, Gm12070, Gm13169, Gm13835, Gm13841, Gm15429, Gm2026, Gm28539, Gm29609, Gm5398, Gm6916, Gm7816, Gm8210, Gnat2, Gvin2, Gzmb, H1f2,
H2ac18, Hal, Heg1, Hic1, Hivep2, Hspg2, Ide, Ifitm10, Igfbp1, Igfbp7, Ighg2b, Il13ra1, Il16, Impdh2-ps, Inf2, Ipmk, Itga9, Itpkb, Itpr3, Jade1, Jcad, Jmy, Junb, Jup, Elk3,
Kcnj8, Kdr, Klf12, Klf9, Klhl13, Klhl24, Klhl26, Klrc2, Krt23, Lipe, Lnx1, Ltbp4, Magi3, Manf, Map1b, Map4, Marveld2, Mcf2l, Mecom, Meis2, Mga, Mmrn1, Mrc1, Msr1, Mst1,
Mtcl2, Mtdh, Mtmr7, Myh10, Myh11, Nab1, Ncoa3, Nemp1, Nhsl1, Niban1, Nipa1, Nt5c3b, Ntn4, Obox4-ps2, Osbp2, Pagr1b, Paip2b, Pcdhgb2, Pcolce2, Peak1, Pecam1, Pik3cg, Pira2, Pisd-ps1, Plekha6,
Plxnc1, Plxnd1, Podxl, Ppargc1b, Ppl, Prag1, Prkcq, Ptpn3, Ptprb, Ptprc, Ptprm, Ptpro, Pttg1, Pum1, Pygb, Rab38, Rfwd3, Rgs5, Rgs7bp, Robo2, S1pr5, Sash1, Septin8, Serpina3i, Sertad4,
Sesn1, Sfrp1, Sh3rf1, She, Slamf7, Slc13a2, Slc37a2, Slc38a3, Slc43a1, Slc43a2, Slc9a9, Smad6, Sox7, Sp1, Sp4, Spen, Spink10, Spsb4, Stab1, Sun1, Syngap1, Taf9, Tek, Tent5a, Tent5c,
Tet3, Tfdp2, Tfpi, Tiam2, Tie1, Tmem151b, Tmem204, Tmem62, Top2b, Trim16, Trim35, Tshz2, Tspan7, Ttll7, Tuba1a, Unc5a, Blm, Xlr, Zdhhc2, Zfp1009, Zfp268, Zfp292, Zfp366, Zfp39, Zswim6

Study: GSE85098
